# GSE147876,GSE147877 4 V 10 ENZALUTAMIDE HUMAN

Organism: Homo sapiens
Source: Enrichr library RummaGEO DrugPerturbations 2025
Set type: genes differentially expressed after treatment with a drug or compound
Resource: https://rummageo.com/

Up-regulated or higher (948):
CEP57 ASCC3 PCBP1 OBSL1 SLC2A1 ABLIM3 MAGEA10 LATS1 LNX1 ST6GAL1 DLX1 SSR2 LZTS1 SH3D19 ALDH3B2 EIF2AK3 ACOT11 SLC36A1 ASPH GLUL PSMB4 STYXL2 MICAL1 TCAF1 MAP3K21
SYAP1 EIF2B4 CNTNAP3B DAAM2 MTHFD1L ICMT DIPK2A GCLM TNPO3 EFCAB12 LRP8 PMEPA1 ORC5 CCM2 CD101 ARHGEF17 ARID1B GATA4 KCMF1 RHOU AGPAT4 TRIB2 SLC39A1 BCAR3 LZIC
ZSCAN18 TNFAIP2 RALGAPA2 RTKN2 COL4A2 SPATA13 KANK1 CRELD2 GCNT1 G3BP2 NPC1 ADAM15 TUB HCCS HHAT PIK3AP1 HSPA5 TAFA5 PYGB DTD1 CCDC24 OAT CCDC22 DNAJB1 CCT4
HMX1 PTBP2 UBIAD1 MAGEA12 MICOS10-NBL1 PKIA AHR SLC25A37 NSD3 RAB1A RFWD3 PLSCR1 AUP1 RAB39B LAPTM4A SFRP1 PGC IQCB1 POPDC1 CLOCK TMEM121 USP11 CETN2 ZNF638 IL13RA1
CCDC18 NCAPD3 LPCAT1 HEATR5B EIF3F KIAA2013 CMPK1 FMNL2 DUSP4 ADAM23 ERO1B SELENON RGS9BP RDH14 FAXC WSCD1 GDAP1 ZCCHC2 RPIA TRMT2B XPR1 PARP2 LMNB2 MYO1B CCDC141
PSMD4 TRIM3 C17orf58 NONO MAPK6 UXT FZD5 RASSF4 MFHAS1 EIF2AK2 CASP8AP2 MAZ C1orf116 PLEKHF2 PHF19 RBBP5 CGGBP1 CALU RARS2 MAGED2 NFKBIA CEP126 SLC2A3 ITPRID2 SMOC2
C5 GGPS1 GABRB3 NPHP4 MIS12 PRDM13 UGP2 TAGLN2 HSP90B1 PPY TNPO1 FUCA2 DNAJB9 XAGE1A RPS6KA2 ADCY1 ZXDA BRCC3 GABRG3 RTL5 CKMT1A APEX2 NRDC SEC23B PHF10
ARHGEF25 RER1 FXYD5 ZNF275 GFPT1 CYB5A ENTREP2 CADPS2 PPFIBP1 ZNF232 TRIM37 HOOK2 MAP3K6 GNB4 NXN UAP1 AHNAK2 FUNDC2 DIAPH1 PACS1 OTULINL PRAG1 PTPN21 DDOST CRTAP
MRGPRF HDAC6 TCP1 YWHAQ RGS7BP JPH1 NPLOC4 EYA4 WDR3 BRCA1 MSTO1 CENPO SIPA1L2 GNB1 ZNG1A GEN1 CDC6 NCOA1 BEX5 RBM3 PPIB FDPS PRPS2 KIRREL1 MRPL20
SSR3 IGF1R CHRDL1 OTULIN CLIC4 MPZL1 PDE4DIP EML1 PPP3CB DENND2B GALM TACR1 SSR1 TNFRSF10B CACYBP RAB3B CDH19 SLC22A5 CDCA4 ANO5 VKORC1L1 MCFD2 STRN KLHL29 GPX8
FAM120C PEG10 ZBTB24 TMED5 PEA15 SPSB1 CLIP2 EPCAM TRAM1 APPBP2 PCYOX1 POGK FTSJ1 ST6GALNAC1 PCDH1 NANS NEXMIF SGO1 ARMCX4 EPHA2 CARMIL1 BHLHE41 TGOLN2 ZBTB16 MFSD6
KLF13 F5 SNX12 MAP3K20 ATAD3C ITGA2 PLOD3 WASHC2A HSP90AA1 COPA BCAT1 ZC4H2 KLF3 UBE2T RRM2 GRIN2C CDK16 GSPT2 FGFR1 TTR CAMK1 SLPI NCOA3 FAM20C PNMA3
PAX1 CPSF3 ATAD5 DOCK8 MICAL2 STIL IFT172 CD99L2 DNAH5 PRIMA1 MOB1A DPYSL2 SLC27A4 ITGB3BP SORL1 CCT3 ADCY8 PGM1 DNAJC11 METTL21A ADIRF DCLRE1B AGBL5 GNA12 DNAJC6
HNRNPH2 IMPA2 H6PD GREB1 CRNKL1 B4GALT1 DZIP1L ANLN TMCO1 ALDH1L2 MORF4L2 HSPH1 UCK2 CBLL1 SEC24D PAK1IP1 CEBPZ EGFR DKC1 DUSP9 YBX2 CHST2 MTHFD1 KIAA0040 PLEKHG3
NGLY1 SLC1A1 NFASC TMEM100 SERTAD4 SLC26A3 RAD54L2 KRTCAP2 EFCAB14 KLHL15 TMEM18 CDC42EP3 TMTC2 NXPE3 TXLNA SNAI2 THADA EIF4E3 KLF11 ABCC1 TOPBP1 FKBP5 TMED7-TICAM2 SMIM10L2B RAPGEF5
CNIH4 DNAJA1 FHDC1 APMAP DTX3 MGME1 CTNNBIP1 PRMT3 TBX20 USP48 RHOB RTN4RL1 CDC25A ECI2 SSU72 SEC24C NMD3 STXBP5 SORT1 HPCAL1 RNASEH1 LGR4 SLC45A3 CHSY3 TTC9
SERPINH1 PHF6 TRAK1 KPNA4 SSR4 RRP9 PNKD PTPN9 BEX2 MGST3 MALT1 PLS3 KCNH8 MCM8 C2orf68 RPL14 LAMA1 DBF4 GPATCH11 LPL SRSF10 NDRG1 NEIL2 ASRGL1 CLSPN
HPRT1 GNAI1 SLC4A4 WDR44 SEL1L GALNT6 KIF22 SMARCD3 PPP1R9A ATAD2 KCNK6 PYGO1 ATP13A2 KHK EPN2 CORO2A TBC1D16 SNX10 RPS6KA1 SLC1A4 SH3BP4 ZDHHC9 TEX15 CDC42EP1 SP6
AMOTL1 ANKEF1 MOSPD2 SDC1 ATAD2B MYBL1 THSD7A HIPK3 RPS7 PIP5K1A ANKH STK17B TPM1 PHKA2 ODF2L FZD8 FAM89A PEX10 WDR76 FYRD1 KLF5 MAP4K5 RAB33B ZNF516 EFNB1
NDUFAB1 SLC16A6 GPAT4 PTDSS1 B4GALT5 ABCC4 POLK RPN1 SLC25A14 RBMXL1 TAF9B CYRIA FBXO5 RSRP1 TBC1D8 PHGDH CMC2 TMEM50A STMN1 GLYATL2 LRRC59 CAPN2 MCM7 STAT5B VSIG8
ITGA6 ANP32E LMNB1 SLC25A21 THAP5 OVGP1 TMEM201 HEBP2 SMAP1 CSTF2 KLK2 CSGALNACT2 EPB41L3 ITPR3 SMC4 P4HA2 COPB2 CAPZB COL5A1 CHRNA2 TNIK TRMT9B FOXD4 CYBC1 RCC1
GABRA3 ZNF165 COL4A1 SCD5 POLA1 ZNF367 ELL2 ATMIN CTNNA2 GASK1B RGL3 TSKU UBE2E3 HAUS7 PLS1 ONECUT2 BABAM2 COBL SAMD12 VWA1 MAPRE3 PYCR2 NBPF10 IL1R1 LDLRAD4
ELOA DYM GAGE12G ZNF81 KCNQ1 RIMS1 IGBP1 PLEKHA8 FAM149A CAPN1 TTK CIP2A PTGER4 DNAJB4 LYST MTMR9 GSTM3 UBL4A INTS10 CPE CITED2 CENPI GMCL1 SOS1 LRRC45
ABCA3 QSER1 WDHD1 STT3B ACAA2 ACOD1 UGDH CAPRIN1 SKAP1 DYNLT3 KRT72 RABGGTA IQGAP2 P2RX5 ZDBF2 UBA1 FBXO44 LDLRAD3 CHST15 SLC41A1 NKRF LIFR ADCK2 IMPDH1 RTKN
HUNK NT5DC1 CHSY1 LMAN1 MAFG UBE2J1 RORA FAM111B DOK4 ITGB4 CTPS2 EDEM1 PPP1R3F GTF3C2 NRBP1 SLC18B1 FMR1 PDIA5 ETF1 ZBTB47 PMVK SURF4 OGFRL1 NAT8 GMPPA
ZNF469 APLP1 SETD3 ALDH2 DENND1B ADGRB2 EHF MBOAT2 NAMPT PLXND1 HSPA12A CPT1A SH2D3A TEX261 RTN1 MLF1 HSD17B10 ENTREP3 CEP170 BRSK1 NSD2 IGSF8 ARL3 AP2B1 NAA10
ASAP2 TMX4 RMDN3 RAI14 NEFL AP3B2 TBCEL GSR IL6R STARD3NL SASH1 PDE4D CDC7 PFKP PPFIBP2 DDX1 MSI1 TIPARP PCK2 WWC2 ARHGAP31 PNRC2 PRRG1 SCAP PREB
HSPG2 TUT7 RCN1 CENPN CKMT1B SLC35D1 SH3BGRL ANKS1B STS KIF16B NUP210 TXLNG TET3 C1QL1 RAI1 ADIPOR1 IRF2BP2 MEGF8 NECTIN3 HDGFL3 UFC1 RAD51C AKAP5 TMEM98 PNMA1
EPDR1 ATP1A4 KDELR2 PLEKHA6 ZNF385B LAS1L SLC25A15 PHF8 CREB3L4 CD24 LOX SAGE1 SNX9 KCNG1 AURKAIP1 SLC4A2 HUS1 KIDINS220 SHROOM3 AMER2 STT3A PLA2G4A GADD45G MAN1C1 PARK7
SPDEF GLB1L2 PHACTR2 HDAC1 SHROOM1 ALDH7A1 ACSL3 ATAD3B LCLAT1 METAP2 LAMC1 ACBD3 IPO7 GPRC5C MYBPC1 IRX4 TNFAIP8 IFIT5 MAF ERN1 WIPI1 ERRFI1 TTYH2 ZMYM6 CANX
RUNX1 LY6E E2F8 PRKAA2 PHTF1 KIFAP3 HNRNPAB BBX MCM10 LGALSL PIAS1 LRRCC1 TOP2B FLNA CYFIP2 SGK1 EXOSC10 HMG20A TIMCC NUDT11 ILDR2 HPGD TP73 RGPD1 ARB2A
CCT7 REPS1 MAOA SEMA4F PTGFRN SLC15A2 SWT1 LYPLA2 VPS26B SLC30A6 MARCKS FAAP20 UBR4 SLC25A24 STK39 SELENOW HYOU1 TTF2 PDIA4 ABHD2 CLCC1 FANCI LIMK1 ADAM7 NIPA1
KIF5A TMEM33 QRSL1 SCML1 PDZD4 MECP2 TMPRSS2 MED8 ADARB2 NKX3-1 APOO ANKRD29 IRAK1 CRIM1 SOCS2 CENPX HADHA PPL PIR HMGN2 TMPRSS4 DCAF11 BAMBI INPP5B KIF13B
STEAP4 PLXDC2 MTX1 DYNC2I2 ZBTB33 MDN1 SGCE STX12 SPOCK1 ACADM CEP85 YOD1 ENO2 PTPRN2 ABCC8 INSYN2B MRPL18 PSMB2 E2F2 CDCP1 LRRFIP2 ANKRD34A MARK1 ARAF SLC50A1
LIN7A RAB4A ZMYM4 PDIA6 TMEM214 DISP1 ZSCAN20 HRNR NDUFB11 RPP25 POMGNT1 RNF103 MAPRE1 PPIH JUN LONRF2 AAK1 MAGED1 MCUB CTDSPL2 WDR13 CROCC2 FAM3C KCTD3 MATK
PTPRU CDYL2 TLN1 ZNF593 GNPNAT1 OTUD7B TEX264 PLOD1 DMAP1 NSDHL SNTB1 MRTO4 RSPO4 EPB41L2 TTC13 CCDC136 LIMD1 UHRF1 SC5D LDLRAP1 AGR2 CDK14 C9orf152 MTOR APBB1
RIC3 FAM110B CAP1 ARMCX3 CSPG5 DIXDC1 YIPF1 RALGAPB PYCR1 CCDC88A HACD3 IGFBP5 MSN TMEM187 GBA1 KLKB1 ABLIM1 ASXL2 REXO5 FBLN1 FOXD4L1 LDHA TP53INP2 TOR3A PTPRJ
CCP110 FAM219A RECK POLR1A KCNJ12 NOP56 ERCC6L AIFM1 MSH6 MYCBP2 RNF152 LMNA MED14 CNTNAP2 ASNS PRKAB2 ALDH18A1 TMCC3 RAB27A ERLEC1 SLC25A22 EDEM2 PDHA1

Down-regulated or lower (1631):
SEL1L3, WDR59, ALDH6A1, FOXN4, INHBB, ZNF217, CIB1, CCNO, MAEA, SMAD1, GGCT, VPS13A, SLC7A8, PDGFB, ZNF610, ZNF608, APPL2, VPS35, TAF7, ADGRG1, MYO15B, DIPK2B, CEBPA, GBP5, ZNF506,
FAXDC2, SYBU, CILK1, STUB1, HECTD2, PIK3CB, FBXO9, MAFB, CELSR1, SEPTIN11, RXRA, ITM2C, C11orf71, ADCY9, ID1, CCNH, YIPF3, COPS7A, WDR91, BCL11B, CHORDC1, SPRYD3, DAPK1, GAPDH, MAN2A2,
CHDH, TRPM4, NRIP2, SPATA31H1, RPS27L, UVSSA, ABCA1, SOS2, NEBL, RAB17, CCDC85C, GNG5, TBC1D30, SLC44A4, ADD3, DDC, SPRYD4, BAZ2A, TXNRD2, HERC1, BLOC1S6, ARHGEF37, SBNO2, MED21, KARS1,
C5orf47, DCTN2, DDX60L, MED29, SRSF9, CCDC6, ACKR3, NPNT, CEBPG, C1QTNF6, RAB40C, SELENBP1, MCRS1, LMBR1, POU2AF3, BCKDK, SGSH, TGFBR3L, TP53INP1, DDIT4L, PLCB4, APOBEC3F, DUSP16, RPL35A, MDK,
GSTT1, MANBA, ZNF8, ELF3, SNU13, ODAM, TNRC18, SRFBP1, NHLRC1, PARL, N4BP2L2, CDC42BPG, VPS52, ING4, CD2BP2, EPN3, GPRIN2, VSIG10, LCN12, ZBTB38, PNKP, CLSTN1, TMEM184C, RPS19BP1, MKNK2,
WASHC4, SIN3B, EVA1B, CAPN15, SSBP2, CSRNP2, TLK1, KANSL3, FAM234B, MPG, PEX11A, FURIN, MALL, UBR2, CARM1, VEZT, LMBR1L, SLC23A1, GART, GDF11, ACSL1, LRRC14, PTPN11, ESRP2, QTRT1,
TBL1Y, ZFAND3, CADM2, PATZ1, CDK8, ZNF462, MRPS27, SIRT5, KLHL24, MRTFB, SOX8, FPGS, SLAIN1, EIF4EBP2, REPIN1, USP15, HLA-C, PTOV1, NAPSA, TMEM120B, ATP2C2, IRGQ, EPS15L1, LAMA4, CAB39L,
PGPEP1, PPP6R2, ACTRT3, RHBDF1, ARHGEF7, DHRS7, GULP1, BMF, ZNF667, IPO8, RPS15, KRTAP11-1, COQ5, ATP8B1, TJP1, TMEM141, ATP2B1, MLF2, CAPRIN2, METRN, NDUFC1, TSC2, MCCC1, MRPL4, PHKB,
IL17RB, DSG2, GATB, PIGQ, RNPS1, ARG2, ZNF728, PCYT1A, SESN3, GALC, AP2M1, ANKRD52, SAMD11, ERBB3, TARBP2, CC2D2A, TEDC1, PCED1B, HOXC10, EARS2, LRSAM1, CSRP1, WBP4, ZNF85, MAPK12,
GFOD1, R3HDM4, ZCCHC24, BPTF, ZNF354C, H1-2, ZDHHC7, PXDN, CPNE3, OGA, MICU1, HAGH, FAM162A, ZNF76, ADAM9, FAM135A, CDK6, ZFP90, ATF6B, GALNT3, ZNF783, KALRN, SAMD13, IRF2BPL, MAPK4,
LRP3, RPS4Y1, TULP4, DGKH, DDX3Y, DIP2B, H2BC18, PBX2, ZFYVE21, ZNF229, ZNF544, NACC2, APRT, PTK7, GNAQ, ANTXR2, TMED3, LOC102724560, ARHGEF38, SKIC2, CBX6, H2BC11, ATP13A1, AKTIP, CFAP251,
SGSM2, NDUFV3, ADARB1, ZIC5, CAMK2G, RNF185, IFI35, C19orf25, FRMPD2, POTEI, MRPL37, ACBD4, ARVCF, GOLGA3, SLC22A23, RNF126, MARVELD1, MPHOSPH6, NOTCH3, RNF224, JARID2, ALDH5A1, TIMM13, SPPL2B, INSL5,
GPD2, MCU, DZIP1, STAT2, SCAI, CCDC134, FRMD4B, TPD52L1, RPL6, ACO2, P2RX2, RAB9A, RAD23B, SEMA3C, SREBF1, PCMTD2, DNAH8, FKBP8, PLA2G12A, N4BP3, DYRK1A, AZGP1, MICALL2, MSI2, TFAM,
CBX5, AJM1, ATF7IP, HECTD4, CASP8, PFKL, BARD1, TNFRSF14, SUFU, NOTCH1, NDUFAF8, TNFRSF19, AP1G1, HOXC6, TRIM28, SPATA20, KIAA0513, CCDC154, PRDX2, MID1IP1, YPEL2, SDC4, CCDC159, SERINC3, ERVMER34-1,
WDR72, NEK8, ZSCAN5A, LPP, NADK2, OGFOD3, TMBIM6, KLF7, TBCB, RILPL2, TLE3, LONP1, NUP93, ITGA5, VAMP1, ZNF771, SLC25A43, ZPLD1, GIMAP2, UBE2L3, SLC2A12, BAIAP2, NPIPB7, MMACHC, TRNT1,
PEBP1, MUSK, ATG2B, INTS6, LGMN, ABHD17A, PFKM, SPTBN2, ZNF426, FSTL3, UBE2E1, PRUNE2, CLN5, DEPDC1, TOX4, PEX26, ACSF3, TRMT2A, JAKMIP1, GPR160, ZNF91, ZNF585B, TRPS1, FBRS, KLRG2,
RAB6A, ITPK1, FAHD1, OSR2, ABCB6, DENND11, CYREN, SLC35E1, USP40, FKBP11, AARS2, CYB5D2, NLRP2, PLEKHH1, AHCYL1, R3HDM2, PTPN13, RPS26, CSAD, SLC7A5, SNX1, PRPF19, PROB1, FKBP4, POU6F2,
ZNF134, H2BC15, ACTL10, ZNF827, GNL1, DSPP, FBXW9, UQCRC1, ALDOC, NAPRT, STAG3, ZDHHC3, GBP2, KIAA1217, PKP3, NCAM2, ADAT3, SYT4, ALOX15, FAM234A, PLEK2, MB, CHMP1A, PTBP1, TDRD3,
HES4, PDPR, LACTB2, STAP2, PROSER1, PPP2R2A, EXOC7, DAAM1, BLNK, PACSIN2, DNASE2B, PAWR, LRRC75B, SPATC1L, GUCD1, GALNT10, ZNF677, MYL6, TIMM44, ZNF441, FZR1, EXPH5, IQCN, ZBTB43, MT1X,
SCNN1A, DENND2D, CKB, IFT27, MMEL1, KLHL2, BEX4, LRATD2, ZFY, GNMT, ALDH1A3, OR51E1, CLU, GJD3, CSRNP3, ZNF274, UTY, EPHX1, SDHA, RSL1D1, CXXC5, CDK10, SCAF11, BCL2L13, HAGHL,
CDC34, SLC25A10, TRIM13, PPM1K, MAP1B, ZNF146, TCF20, BMPR1B, STX4, CLIC1, H2AC6, TNK2, ST3GAL1, SGMS1, GDF15, MAPKAPK5, NAXD, TRPV6, ATP11A, FLCN, BDH1, NUDT16L1, BORCS5, CBR4, SH2D4A,
BSDC1, DEGS2, POFUT2, ITFG1, ZNF605, MACIR, STAT5A, PMS2, EFS, ZNF714, MRPS35, N4BP1, RAB21, AXIN2, WWP2, DHRS2, AKT2, SLFN5, CSNK1G2, GTPBP1, LTBP4, PURA, MT2A, VPS13B, NDUFB4,
ZNF814, TAF11, ZNF582, MPV17L, MAST4, GLS2, JMY, ARSA, MAP2K2, TTC6, SESN1, C8orf82, ABHD18, COQ8B, PAG1, MCMDC2, GSE1, PRKAA1, TMCO6, TAGLN, ACOT2, DCTN5, NCOA7, RLN1, GRIN3A,
TMT1A, SYTL2, ATG2A, CEP70, GATD1, TRIM27, DLGAP3, XPOT, IFITM3, CIAO3, TUG1, SCARB1, PLEKHH3, STX17, MIURF, WDR18, SLC25A16, MYRIP, ABTB2, UBR3, RUFY2, TRIB1, SPON2, PBLD, SLC30A4,
STK11, AIDA, GABPA, PRDM4, COQ7, FSTL1, SREK1, COL18A1, ASIC1, MTG1, KDM2A, JUND, ADAMTS1, HSPB1, LTN1, ZBTB45, ZNF207, DNAJC12, LRRTM3, C12orf76, SRRM2, TMC4, BAHCC1, RINL, DENR,
VPS13C, COL9A2, TCEA3, CLEC7A, ERBIN, PIKFYVE, TDP2, ZHX2, MMUT, SNTA1, SNAPC3, SHC2, CHMP1B, RAB7A, RNF6, MAU2, ATP9B, MYLK, IGF2R, PPP1R14C, TRAF4, ZNF768, TMPO, PSMC4, LIMA1,
TMEM45B, KMT5A, NFYA, ZNF518A, SNN, UFM1, H2BC21, ERAP1, LSM14A, ZMIZ1, CMIP, ZNF10, BLTP1, H2AJ, GUCY1B1, FN1, EIF1AY, ZBTB22, CERS4, ZNF891, GET4, SEC14L2, TMEM140, TTR, ZNF688,
GCN1, PCDHGB1, SOX4, RAPGEF3, NETO1, SFI1, DDTL, ABCC5, MTFR1, PDP2, CTNNA1, BBS10, ARHGAP45, CLSTN3, WDR12, PCCA, SYMPK, SCARF2, PKN1, IL6ST, GDPD1, RXRB, BCR, CD163L1, SLC2A11,
MLXIP, PI4KA, PRSS8, KLHDC3, GNG14, UNC5A, UPF3A, UQCRC2, H2BC5, SLC7A11, ESRP1, GGA1, MYO6, PIK3IP1, GLG1, STON1, NOSIP, SLC11A2, KANK2, CIRBP, DPP7, POLR3B, MATCAP1, SLC35B2, MZF1,
CES2, GSPT1, NSMCE1, NBPF1, PNPLA7, H3-7, ZNF253, SPINT1, ANKRD13A, PGAP6, RARG, NOL3, LRCH3, IFT46, JAKMIP3, MED15, SPRING1, ELF5, NFAT5, DAPK3, ACVR1B, MMP12, VPS26C, CBR1, HDAC10,
NUMA1, FBXL17, RPSA2, DHRS3, TUFM, CACNA1H, H1-0, SYNRG, ABCF1, AFF1, HOXA10, LPCAT3, SLC39A9, PHF12, PLPP2, PLBD2, ISYNA1, NPDC1, PRKCA, SLC39A8, UQCC6, CS, ARSD, SMARCA4, HOMER3,
TRUB2, UGT8, NDUFAF6, HIVEP1, HPS4, ACAD9, PIP5KL1, ROBO1, TTLL3, RYR2, ZNF737, MARVELD2, REPS2, TMEM184A, CLIP1, NIPSNAP3A, ZNF512, GRAMD4, ZNF598, UBE2D3, OCLN, SPATS2, KLLN, TUFT1, BHLHA15,
GMIP, ATXN1, MXRA8, GLYR1, MLLT1, PALS1, GPBP1L1, TOP6BL, EIF4G1, JMJD1C, LAMP1, UBE3B, RABEP2, FSCN2, EPHA6, EGF, NME3, ZNF552, FBLIM1, PIEZO1, NIPSNAP3B, DNAJC5, TNRC6B, PPFIA2, NPIPB13,
WSB2, STEAP1, YJEFN3, CUTA, RANBP9, ESYT3, SF3B3, PLK2, EIF2B5, RPS15A, NAPEPLD, RSPH1, CCNF, ECH1, NFIB, PDE10A, MBOAT7, PVR, PKMYT1, NEDD4L, EDC4, USP5, SETD6, MTG2, CSNK1E,
VWA8, SLC35F5, GNA11, SFTPA2, RPH3AL, SLC16A14, NXPH4, EPS8, HDHD5, CUX1, SHB, NWD1, AGPAT3, ATP8A1, QSOX1, CBFA2T2, GIMAP6, LONRF1, KCTD15, BICDL1, PMM1, ZNF300, DNPH1, MCM3AP, CLUH,
DPP4, ZNF583, PLCB2, DDX39B, IYD, EGFL8, RING1, RAPH1, HLA-B, VPS37C, PRKD1, EPHX2, USP9Y, ZNF772, MCTP2, MORC3, PKP4, ZNF93, TOM1L2, WSB1, ATOSA, SFXN3, DVL2, STC2, DCTPP1,
RALB, RAB27B, SOD3, MED28, TAPBPL, IZUMO4, RBL2, MYH10, EEIG1, CBR3, TRIOBP, RNF144B, SH3GL1, RNF207, CERK, SLC12A6, KRR1, SECISBP2L, KDM5D, ARLN, SH3GLB2, TMPRSS13, RNF41, SLC25A30, GPNMB,
BAG2, TMEM131L, SS18L1, ZNF444, NIPAL1, PDXK, SIDT2, SART3, DYNC1LI2, SHMT2, BICDL2, MATN2, ZNF75A, SUCLA2, DIP2A, DNAJC4, ADM2, MBNL2, PRRC2B, NFKB1, AMDHD2, UBXN6, RBM5, SPAG16, LHFPL2,
ZNF528, DSEL, GPR68, POLR1D, GLI3, SLC44A2, NCOA3, HES6, NEK1, AKAP8, CUL4B, UBR5, RRP1B, FGF13, PDZD2, H2AC25, NFE2L1, TOLLIP, TBC1D22A, ARHGAP17, ACP3, TAF1C, RAB5B, SPTLC3, ANO7,
CCDC14, EFNA5, SOX9, KMT5B, ZFHX3, GCAT, FAM13A, STAT3, ZNF664, RUNX2, UBN1, ABCA12, RECQL5, BROX, ARGLU1, ZDHHC8, MZB1, ZNF880, GCDH, HCN2, NUDT3, RBM4, SNTB2, SUOX, NIBAN2,
RCAN3, RGL2, RNF187, NAA25, CTDSP2, DGLUCY, HECTD1, COLGALT2, CFAP69, HOOK2, NAV3, CRYBG1, ZC3H7B, TMEM170A, DCAF16, DYRK1B, LARGE2, TRIM66, PTK6, ANKRD18A, SUDS3, LUZP1, FAM184B, MCF2L, MINDY1,
PLD3, ENTPD5, SCARB2, STX19, SEPTIN9, FAM50B, MYO1E, LRP12, SHOC2, SIRT2, PGAM5, REEP6, PHAF1, LRRN1, TBCK, FBXW8, JPT2, CAMK2N1, TUBGCP6, FOLH1, YIPF2, PPP1R12A, EPHA3, LENG8, OVOL1,
GNPTAB, FGFRL1, LIG4, PLRG1, CPEB4, RAB3D, LIPH, H2BC4, ADCY6, LUZP2, TTC39A, SLC30A10, LIMK2, PPP1CC, NECAP1, USP53, BNIP3L, NPIPB5, DGKQ, UCHL3, ASPHD1, HOGA1, MTHFSD, PLA2G4F, CTBP1,
SLC6A6, TNPO2, CLPX, MBTD1, SCAMP4, TRAFD1, TMEM186, DNASE1L1, SPINT2, CFDP1, XPNPEP3, CCDC83, KCTD10, PRR11, FOXO3, STK24, COX6B1, BRPF3, SACK1F, BTBD19, COLEC12, HSD17B12, PKIB, EEF2, ELAVL1,
ADRA2A, SNUPN, RTCB, SMIM3, IPO5, AARS1, EXO5, PHLDA3, MMP16, CLCN3, PTEN, OAZ1, SRMS, ANAPC7, DOCK6, SNRNP48, PLCD3, PTPRS, SLC6A4, ZFP36L1, COG8, ZFHX4, APLP2, ALS2CL, XRCC6,
ZFP28, ILF3, COASY, GIT2, PPIL2, SMAGP, AIF1L, ASMTL, ZNF793, FKBP15, PTCD2, BCL7C, HDAC7, STX3, SUGP2, VAC14, PDPK1, BCL6, UBA7, CNOT2, H1-4, SORBS2, EIF3K, IFNGR2, RRM1,
TIGD7, CHFR, POF1B, RPL13A, VCY1B, STEAP2, GATD3, SON, DNASE1, REXO2, DOP1B, MGRN1, TIMM50, LRBA, GPR107, RPS6KC1, H4C15, H2AC19, RIPK4, CMTM4, LRRC34, VGLL4, H2AC7, NIPSNAP1, SP8,
ZNF502, SERPINB6, SLC22A3, AHNAK, HOXB13, GATC, UQCR10, DOCK9, FAM120A, NOMO1, SOBP, SETD7, KLC4, MIDN, AGRN, CTDSPL, PARP8, RANGAP1, SLC25A29, ADGRL1, PARVA, CARNS1, NOB1, TMEM134, ACOX2,
JUP, PITPNM1, PNKD, SEMA6A, C11orf68, TXN2, TAPBP, AMOTL2, COL26A1, HIP1R, VASN, MED16, IP6K2, NCOA2, MRPS18B, ATXN2, FAAP100, MAPK8IP3, E4F1, POLDIP3, UNC5C, PPP1R16A, COBLL1, GRINA, PPP3CA,
MARF1, ERCC4, ADAM18, FAM117B, ARID2, HOXC13, ARHGAP35, EEPD1, XAB2, ZNF254, UAP1L1, VPS35L, SRGAP2, MRPL40, GLP1R, CREBL2, KLHL1, ACAD10, PARP10, USP54, PRMT2, KCNN2, MFSD12, ZNF597, FTO,
SLC33A2, HLA-A, TMEM259, CPPED1, RPS3A, ZFC3H1, ABCA2, BCL7A, BANK1, ACSS1, BLTP3B, PROM2, AP1S1, ACADS, SAYSD1, MYCBP2, FAM111A, NAALADL2, TXNIP, GGT1, RHPN1, MBD6, CDKN2B, ZNF43, SLC38A1,
TAOK3, SYNE4, ANKRD16, FBXO7, POLR3H, WDR26, KATNB1, VPS8, MMP24OS, VASP, PPM1H, GTPBP6, ELAPOR1, TET2, SLC25A3, BMPR2, VPS41, DYNLT4, NATD1, RGS2, IGSF9, POLE, CDKN2A, GNPDA1, GLIS2,
SLC6A20, CSMD1, ARMC6, ASPSCR1, ZNF675, PARP4, ZNF883, NRAS, FGFR1OP2, LDHD, GTF2H2, SYNJ2BP, CDKN1B, REX1BD, SGSM3, EP300, PKN2, LITAF, TRAP1, SEMA3G, ZNF418, TNFRSF21, PLCH2, KIFC2, TTC38,
NUP188, CNOT1, IL1RN, NIBAN1, SEC31A, EME2, ANK3, TRIM38, RCBTB2, ADGRG6, URI1, VPS4A, CCDC9B, MAP3K13, NECTIN4, SUN2, LNX2, CTSH, GASK1A, BICRAL, OPRK1, SLC9A7, MSRB1, ZNF740, LSM4,
SLC39A7, PEG3, MAPKAPK3, FAM216A, RNF225, TBC1D24, DST, UQCRFS1, ABCF3, PBXIP1, TBC1D17, CRIP2, KANSL2, SMARCD2, S100A10, CFAP97, GHR, TBC1D4, TSLIG3C, ISG20, H2AC11, MNX1, MANEA, PYM1, LDHB,
BSG, PRRC2A, NIPAL3, COQ4, HOXC9, MRPL51, SH2B1, MAPK13, ATP5MC2, SNRPD3, HTR2C, OSBP, NUDT8, COMT, TEAD2, MED13L, GAS2L1, THAP8, NBR1, PTGFR, DDX17, RORC, CCNG2, MAB21L3, NAIP,
GLO1, TYRO3, NR3C2, CALD1, WDR24, RTL6, RNF34, ZIK1, ACSM3, LTBP3, MAGI3, TOM1, LLGL2, PHLDA2, SMAD9, RSPRY1, EMC10, MRPL13, RBP5, RHPN2, MCAT, ARL6IP4, MMAB, KMT2C, NR1D2,
RNF150, RTL10, PAK4, PRMT9, FOXN3, ZNF738, CMTR2, HOXB9, ZKSCAN1, SPHK2, PIK3R1, EID1, NLRP4, FAM47E-STBD1, CAPN5, LASP1, HOXB3, TMEM129, RNF213, MON2, MTCH1, TRERF1, CDH15, ABCG1, DPY19L3,
CADM1, IFITM2, KIF5B, TSPAN15, TBL1XR1, EGFL7, IQANK1, CA12, CHD3, NINL, TM7SF2, D2HGDH, PMPCA, ECSIT, TFPI, TRMU, GPER1, GUCY1A1, H2BC12, RNF10, MYO10, RANBP10, STK38, DEF6, ABAT,
GRTP1, TCF7L2, PHC1, SARS2, ERBB2, UBAC2, NRIP1, SCRIB, CDK2AP1, YWHAE, TCF25, TMEM154, C20orf144, FARP1, TBCD, ELOF1, RPL23, DHPS, PPP1R10, EXOC4, PLIN3, LPAR6, PIGL, DGCR2, JPT1,
TNS2, RASEF, EPPK1, PRKACB, FRAS1, NUDT16, TMEFF2, GRB10, SLC38A7, SRCIN1, ISG15, RPL7A, FGFR3, HAPSTR1, TARS3, PPT2, PSTPIP2, PTPRF, ATIC, PSMD7, CLCN7, SWAP70, DNAJC13, PRKCSH, PGRMC2,
MAPK11, MYNN, CHD9, IGIP, ABHD14B, TENT4B, TANC1, VRK3, BIK, DDX5, H3C7, PLA2G6, SOWAHB, TADA2B, ZC3H12A, THBS1, GATA2, URB1, NXF2, COL6A1, ARFGAP3, RASL10B, ARFRP1, HOXC4, MTSS2,
ULK1, VARS1, ARF3, CALCOCO1, SUPT5H, CNNM1, NAP1L1, ARID3A, NRP1, FLNB, SYK, USP22, EIF4B, ZNF470, SNX30, GSK3B, SLC16A7, RAB26, HSD3B7, ULK3, GTPBP2, KEAP1, ZNF66, LDB2, NUAK1,
SEPHS2, ALPK1, AP1AR, TNRC6A, A2ML1, NEDD9, COG1, MAPK8IP2, ENTPD2, METTL14, ZNRF1, SLC26A1, ZMYND15, CUL4A, H2BC26, NACC1, UBA52, FAT1, TTC3, PLPP1, CPLANE1, HNRNPA1, DDB2, WDR33, DOP1A,
CDH26, NDUFS7, TIMP2, PCID2, MLEC, H3-3B, ATF4, SLC48A1, LEMD3, DAB2IP, DDIT3, CDK19, APOL6, PRKAG1, RPL7L1, RDH11, EIF3L, ARHGAP10, OSBPL2, TOX3, RWDD2A, ENPP5, CCNI, EIF2B1, LONP2,
VDR, CNGA1, HIRA, DDR1, CDC42BPB, CYP11A1

Study: GSE147876, GSE147877
